# DRB (dichlorobenzimidazole 1-β-D-ribofuranoside) Cockayne Sydrome Fibroblasts 60min GSE55534

Organism: Homo sapiens
Source: Enrichr library RNA-Seq Disease Gene and Drug Signatures from GEO
Set type: genes differentially expressed between conditions of a GEO RNA-seq study
Resource: http://www.ncbi.nlm.nih.gov/geo/

Up-regulated or higher (497):
SERINC3, RPL41, HMOX1, SAT1, SLC7A8, GRINA, HSPB7, RPS17, HSD17B12, ADIPOR1, SNRPF, OAF, MTIF3, SLC7A6OS, PHLDA1, EGR1, SELENOT, HMGB3, PEA15, VKORC1, ICMT, GHITM, MT-CO3, PCOLCE, RHBDD2,
MRPL50, CNIH1, ALAD, ATP5MC3, RPL11, MAPKAPK2, PSMD8, CEBPB, EIF4H, HAX1, ATP6V1B2, NELFE, S100A11, COPS8, ABHD2, GDI1, GPS1, TIGD7, CLK1, MXRA8, H3-3A, MZT2B, TUBB3, EIF3L, INPPL1,
MTRNR2L11, RP11-1035H13, MTATP6P1, CBR1, VDAC2, CACHD1, LAMTOR5, RAB15, TMED9, REEP3, UBQLN2, EMP1, RPL18A, AC010970, EMC7, TMEM131, DMAC1, HLA-A, ECM1, PAM, MTRNR2L1, RIMBP3C, TPI1, RP11-762I7, BCL10,
SQSTM1, MT-CO2, RPLP0, EXT1, PYURF, GJA1, PODXL, HSBP1, ARAF, PEX5L, RP11-644F5, CERS2, TIMM10B, DRAP1, PHF1, PITHD1, PRDX3, MTPN, MUC3A, LSG1, NHS, BSG, MRPL33, TGIF1, UPK3BL1,
ABCF3, ELOVL1, OST4, SLC25A32, COX6C, PFDN5, RAB5C, PPP1R14B, SELENON, CDK2AP1, COX14, VARS2, SEC61G, TOR1B, RPL17, NIPSNAP1, CTDNEP1, ATP5MG, ENO1, HSPB6, SEMA3A, JAGN1, SYPL1, GFM1, ITGB5,
OPCML, MICOS10-NBL1, SLC4A4, TIMP1, SCOC, IDI1, UBB, DUSP5, H2AJ, CCT7, TMEM158, TERF2IP, CTSD, RPL28, IGFBP6, FTL, MTRNR2L10, ARRDC3, ALG2, CYTH3, CDC50A, SUB1, MANF, AC008810, TAX1BP3,
CTD-2545G14, MSMO1, SMAD7, PYGB, MT-ND3, RPL32, STRIP2, SRSF9, SLX4, SRSF3, PPIA, ARL16, EIF3I, SF3B4, LGALS1, RPL10, MT-ND6, SNRPG, SERF2, CAPN1, EEF2KMT, MT1X, EPHX1, HSPB8, SYNJ2BP-COX16,
RPL31, ISLR, TSN, PPP1R15A, STEAP1, SHKBP1, ARHGDIA, MT-CO1, CD68, RPL37A, NSFL1C, PRNP, COX5A, ARF3, PLK3, FUCA2, COX7A2, GMFB, LAPTM4A, RAB1B, UTP3, ATP6V0C, RPL36, BCL2L2-PABPN1, TOB1,
NPIPB3, PSMB5, RXRB, SEC61B, UQCRQ, APCDD1L, NAV2, KARS1, AL135745, LDHA, SCUBE3, PFDN2, CALCOCO1, ABLIM3, PERP, GAK, ACBD5, EXOC7, CD63, RBM14, ATP6AP1, RP1-152L7, RPL23, CTSK, HSPE1,
NACC1, APMAP, RPS7, ATP6V1F, ITGA5, THBS3, RPL39, TSPYL1, TFPI2, PPDPF, MTND2P28, AP2M1, GPX1, RPL15, KCTD12, HEXB, TLE5, CPNE1, TMEM259, COX6A1, PCSK5, RPS11, SDF4, SCARA3, RPS16,
RTEL1, IER2, NPIPB6, TMPPE, SLC20A1, MMP1, ISY1-RAB43, ZFAND3, CLEC2A, MT-ND1, CA12, MARCKSL1, S100A4, RPL13, TRAF7, POLR2K, GNG11, RPSA, HOXB4, RPS14, DDOST, MMP3, GNG5, ZSWIM6, DCAKD,
SLC41A3, SMAD9, PITPNC1, HTRA1, S100A6, ACOT7, SNN, RPS3, CLMP, RP11-673C5, PGAM1, MAPKAPK3, PCBP1, TUBA1A, RPLP1, IMP3, CCNL1, POLR2L, SLC25A5, RPS26, EFEMP2, AC113404, AK3P5, PSMC1P1, RASAL2,
VAT1, CYSTM1, EIF4A1, NRBP2, GSTO1, TM9SF3, MMP2, BABAM2, HINT1, HIGD1A, MT-ND5, RBM24, MMP14, CDIPT, AC008522, ITPR3, UQCRFS1, VMA21, FURIN, HMGA1, ARF1, CAPNS1, SNHG32, DUSP6, BCL2L1,
TOMM22, PSMD2, BAP1, SPIRE1, PDIA6, BLOC1S5-TXNDC5, TOMM20, CSNK2B, ANPEP, SRRM4, MRPL43, PSME2, NOC2L, TMEM147, SOD1, SUPT4H1, NBL1, TMEM185B, PPP1CA, ENG, JSRP1, CCAR2, PAQR3, SINHCAFP3, RANBP6,
PIGF, RPS15, RPS18, LDOC1, RIMBP3, NME1, RPS2, PFN1, HNRNPUL2-BSCL2, HNRNPA0, CANT1, MCM3, GLUL, TCIRG1, NDUFB8, SPRY4, RPL8, SERPINB2, ATP6V0B, FKBP1A, NDUFA8, ZPR1, PLEKHB2, GGCX, ANGPTL2,
LOXL1, RPS4X, HEBP1, MT-ATP6, RPL18, S100A13, CRABP2, GOLGA7, PTP4A1, FCGRT, PCMT1, SNAPIN, TOM1L2, M6PR, RPS13, CGB7, NDUFA1, SLC16A3, IFITM2, MT-CYB, RPL29, RHOC, BRK1, PSMB1, MRFAP1,
PNP, PHB1, PLCG2, RPS29, LAMP1, DKK3, GRN, ERI3, ATP5F1B, ADGRA2, CTSB, MT-ND2, FMC1-LUC7L2, RNF7, RIMBP3B, GAPDH, RP11-286N22, MTX2, DYNLL1, PLBD2, CD81, STRAP, MAP1LC3B, NT5E, ALDOA,
AKIRIN1, ATXN7L3B, CPNE7, PSME3, AMD1, DPT, ROCK1P1, GALNT4, DNAJC25-GNG10, ELOB, TRNP1, RPL26, SEC61A1, ACADVL, MTRNR2L6, ATP5MF, HIP1, MAF1, MRPL32, RPLP2, RAN, UROD, RPS12, NDUFS5, SRSF2,
SPRY2, OAZ1, TUBA1C, B2M, ATG9A, ATP5ME, TRA2B, GABARAPL2, RPL35, TRIM25, PTGS1, MT-ND4L, MTCH1, S100A16, TRIR, SNRPB, IGFBP3, FBLN5, TMBIM1, MAT2A, COPZ2, PSAP, ISCU, MCL1, SYT11,
RAP2B, TAGLN2, RP11-343C2, TSPAN13, MYO5A, POLR2J, PDK2, ARL6IP5, COPS7A, FOS, HERPUD1, NCS1, UBL4A, AL513122, NIBAN2, MT2A, LTBP1, ZNF706, NDUFB9, PLLP, LRRC15, FZD8

Down-regulated or lower (495):
CCDC122, DKK1, RNF213, CCN1, SSH1, KIF1B, TENM2, ROCK1, MYLK, NPEPPS, TTC3, CSNK1A1, PCDH18, RRBP1, CDK6, CLIC4, CALM2, SPECC1, HOOK3, CDH11, MICAL2, TIGD1, ITGA2, VIM, TRAM2,
TMEM212, ARPC5, GLS, MAB21L3, DDX6, SOCS5, SOD2, SLC35E3, MORF4L1, PEAK1, RP11-124L9, YWHAZ, PLCB4, SLC4A7, MARCKS, CSDE1, FGF2, C15orf40, VCAN, SPTBN1, COL3A1, KATNAL1, USP9X, ATF7IP, ACTG1,
SON, SMG1P1, NR3C1, SGK1, ACTR3, SREK1, RBBP4, NUCKS1, XPO1, SLC38A2, GSN, AVL9, SUGT1, DSE, CCDC80, ITGA11, MALT1, EXOSC6, ZFC3H1, UHRF2, FNTA, KLF6, CDK17, SFT2D2, GNAI3,
SGCD, GREM1, WDPCP, PCSK7, USP8, DNAJC10, OXTR, UTRN, PDCD6IP, HERC4, PTPN12, BPTF, LAMB1, EIF3A, CD44, INTS6, BAZ2B, RBMS1, ITGA1, DICER1, KPNB1, TIMP3, LCOR, NUFIP2, APOL4,
FLRT2, EPC1, KRR1, SMARCA2, UACA, CAMSAP2, ADAMTS1, PPP1R12A, ZNF207, ASPH, WASHC4, KIDINS220, NCOA3, RIMS1, SCAF11, ATP8B1, AHNAK, RBM5, CORO1C, LMO7, BRWD1, USP33, PDE4DIP, KMT2E, ANKLE2,
SERPINE1, PICALM, CCN2, SETD2, CALU, LOX, MYO1B, VGLL3, RUNX1, PHC3, ATXN3, GRAMD2B, HSP90B1, SF3B1, SWAP70, ZC3H13, FBXO32, ORC6, PPME1, CLIP1, ASTN2, PRRC2C, ENAH, KMT2A, KIAA1328,
SMAD4, MBNL1, METTL21A, ERCC6, ACTA2, WNT5A, ARIH1, LPP, SMG1, YIPF4, NOTCH2NLA, NRG1, CDC42, FAT4, AKAP13, CYSLTR1, PLOD2, FAM241A, MIPOL1, ITGA4, CDC42EP3, DLC1, AHNAK2, ARPC2, BAG2,
NOPCHAP1, ZNF638, BIRC6, DAB2, CEMIP, CAPN2, CCDC144A, ZFP36L1, LRRFIP2, KANK1, FRK, KCNE4, NUCLEOLIN, AKAP6, BDP1, BLOC1S6, ZEB2, COL8A1, AOPEP, INTU, NABP1, RP11-437B10, TANC2, CHD9, VAPA,
HDLBP, STX7, CFLAR, CNOT2, TMEM45A, RANBP2, FTH1, UBC, DSTN, TRIM56, STAT1, EIF4E, BCLAF1, SULF1, UBE3A, EEA1, EZR, UBR5, LBH, PRDM2, EP300, BOD1L1, SERPINE2, ABL2, ITGBL1,
CBX5, TPM4, ANKRD11, ORC4, PRRX1, TRIP11, RAB21, DNTTIP2, CTSC, POSTN, SEC31A, TLE4, NAV1, TSC22D2, FSIP2, AP1G1, IRS2, SMAD2, GOLGA4, ZEB1, GFPT1, FN1, GCC2, TRIM22, ADAMTSL3,
DYNC1H1, NEK7, SEC24D, PTPN14, MRPS6, SNTB2, CLN5, DDAH1, RTN4, MACF1, CPLANE1, GOLGB1, ATXN1, SYNE1, VPS53, ATM, NBPF9, SLC5A3, MTRNR2L8, FERMT2, CEP170, FBN1, CCND1, COL12A1, VMP1,
HLA-DQA1, IGFBP5, ZMAT3, PSG4, ATP9B, RPAP2, MAP1A, ARHGAP12, HSPA5, PDLIM5, ETS1, ANXA2, REV3L, HNRNPR, RND3, MAP1B, SLK, CHD2, ROCK2, TAF1D, HSP90AA1, PPIP5K2, DUSP1, MARK3, CITED2,
MTRNR2L12, FEM1B, FRMD6, ARID1B, KPNA5, GAS6, TAX1BP1, TMEM182, SPARC, MAP4, PAWR, MYOF, FTO, PCNX4, AFAP1, MDM2, LRRFIP1, GTF2IP4, NCOR1, NBPF19, ATP13A3, CLTC, SACS, ASCC3, TPT1,
G3BP1, EIF5B, MGA, CAPRIN1, EFHC1, HMCN1, ALDH7A1, ACTN4, ZBTB20, ZSCAN30, RNF115, PKM, CAND1, SETX, MYH9, CFAP54, PTMS, COL1A2, HYCC1, PARP15, KYNU, TFPI, ADM, NAP1L1, PPFIBP1,
MORC4, SULT1B1, RASEF, LIMA1, RIF1, DST, MIA3, AMIGO2, NEXN, LARGE1, HAPSTR1, SYNPO2, WDR1, ASB3, NREP, CPEB2, PABPC1, AFF4, RUNX1T1, HIF1A, MATR3, TRIO, ARHGAP29, TPM1, CDKL5,
MACROH2A1, KDM5B, RAD23B, ARHGEF12, OPHN1, TBC1D8B, DCBLD2, RBM25, ATP2A2, ADAMTS5, KLF7, MTRNR2L4, HERC2P9, COPB2, PDGFRA, ZNF280D, SETD5, ZDHHC17, FAT1, TPM2, VCL, MKLN1, PIK3R1, WAC, KANSL1,
FNIP2, TMEM47, APLP2, ACTR2, QKI, IREB2, ARHGAP5, HNRNPA1P54, COL5A2, CBLB, DYRK1A, CCSER2, LAMC1, ARHGAP21, SPTAN1, CALD1, KPNA4, ZMYM2, PCNX1, F3, COA1, CAST, CCAR1, JMJD1C, CDKN1A,
ZNF562, DSP, ACTB, NEDD4, CYB5R4, MED13, PSG2, TENT5A, SMURF2, NFAT5, PLEC, ZZZ3, TCF4, TGFBI, ATRX, GDNF, ALPK2, ATXN2, DNAJC13, ANKRD12, FMN1, PSME4, RCAN1, LUC7L3, PALLD,
NKTR, KIF5B, KTN1, BDNF, ZNF26, RC3H1, FSTL1, LRP12, ZC3H11A, DDX17, TNC, FGF7, PALS1, HEG1, TAGLN, IQGAP1, TPR, ACTN1, AKAP9, AMOTL2, ELL2, ODF2L, AP000769, NEDD9, SCHIP1,
FAM228B, SMG1P3, SENP6, ZBTB38, RBM39, INHBA, TNPO1, ASH1L, ITGB1, SEC62, C2CD3, COL1A1, EEF1A1, PLK2, COL5A1, CRIM1, FLNA, LCLAT1, CYP3A5, RAP1B

Study: GSE55534
